Organism: Homo sapiens
Source: Enrichr library LINCS L1000 CRISPR KO Consensus Sigs
Set type: genes differentially expressed after knockdown, knockout, mutation or overexpression of the named gene
Resource: https://maayanlab.cloud/sigcom-lincs/#/Download

Up-regulated or higher (245):
ABHD10, ACADM, ACKR3, ACSL5, ADGRF5, ADGRG6, AEBP1, AIDA, ALCAM, ANOS1, ANXA3, ANXA6, AQP1, AQP9, ARG2, ARHGAP29, ARHGDIB, ASPN, ASRGL1, ATP10B, ATP1A2, ATP2A2, BCHE, BCLAF1, BGN,
BMP4, BMX, BRCA1, C4BPA, C5AR1, CADPS2, CALCRL, CASP10, CASP2, CBX3, CCND2, CCR1, CD163, CD200, CD300A, CD302, CD93, CD99, CDC20, CDC7, CDCA4, CFI, CHEK2, CHST15, CILP,
CLEC2B, CLIC5, COL10A1, COL1A2, COL3A1, COLEC12, CPE, CPS1, CRISPLD2, CSGALNACT1, CTNNAL1, CXADR, CXCL14, DCHS1, DCN, DDAH1, DDX60, DHCR24, DHFR, DKK3, DOCK4, DPYSL3, DRAM1, EEF1A2, EIF1AY,
ENPP4, EXPH5, FABP4, FADS2, FAM111A, FASN, FAT4, FCGRT, FGR, FILIP1L, FOXM1, FRZB, FST, FSTL1, GALNT6, GAS1, GGCT, GPM6A, GRAMD1C, GRHL2, GUSB, HBB, HELLS, HERC5, HERC6,
HERPUD1, HEY1, HEY2, HHEX, HMGN1, HNRNPA3, HNRNPH1, HNRNPK, HS2ST1, HS3ST1, HSD17B6, HSDL2, IARS2, IFI16, IFI27, IFI44, IFI44L, IFI6, IFIT1, IFIT3, IFITM1, IFITM2, IFITM3, IGF1, INSR,
IPO9, IRAK3, ISG15, ITPRID2, JPT2, KCNJ15, KCNJ2, KDM5D, KLHL23, LAPTM5, LMO2, LSM5, LUM, LY6E, MAP7, MARCKSL1, MB, MEF2C, MERTK, METRN, MFAP2, MN1, MSLN, MTUS1, MX1,
MXRA5, MYBPC1, MYH10, MYL1, MYL2, MYO5C, NBPF10, NDN, NFIB, NID1, NINL, NLGN4X, NMI, NMU, NRN1, NT5E, OAS1, OAS2, OAS3, OLFM1, OPHN1, OXA1L, PADI2, PAXBP1, PCCA,
PCP4, PDE4B, PDIA3, PDLIM3, PELI1, PLXNC1, PMS1, PODXL, PRKD3, PROM1, PSD3, PTGIS, PTPRE, RASSF2, RBBP8, RBP1, REEP1, RGCC, RGS5, RNASE6, RNF38, RPS4Y1, RRM1, RTN2, RUBCNL,
RUFY3, RUNX1, RXYLT1, S100A12, SCD, SCD5, SCGB2A1, SERBP1, SLC11A1, SLC16A6, SLC35A5, SLC35E2B, SLC38A2, SLC39A8, SLC43A3, SLC7A5, SMC1A, SPARC, SPARCL1, SRP9, SRPX, SRSF6, STAP2, STON1, STXBP2,
TARDBP, TFAP2C, THBS2, THEMIS2, TMEM123, TMSB15A, TNFAIP6, TPD52, TPPP3, TXNIP, UBR7, UNG, VCAN, VWF, WDFY3, WLS, YWHAE, ZBED1, ZBTB18, ZFPM2

Down-regulated or lower (245):
ABCC3, ACAN, ACAP1, ADAMDEC1, AKR1B1, AKR1B10, AKR1C1, AKR1C2, AKR1C3, ALDH3A1, AMDHD2, ANGPT1, ARFGEF1, ASNS, ASPH, ASS1, ATG101, ATP2B1, ATP5MF, AVPI1, BAMBI, BCL3, BEX3, BIK, BIRC3,
BPGM, BUD23, CA12, CALB1, CCL19, CCL20, CCL5, CCN3, CCR7, CD2, CD247, CD3D, CD3E, CD7, CD8A, CD96, CHPF2, CIDEC, CLGN, CLTB, COG5, COG7, COXFA4L2, CRH, CRYAB,
CST7, CSTA, CTSW, CUX1, CXCL10, CXCL13, CXCL5, CXCL8, CXCL9, CYB5A, CYP24A1, DDA1, DENND1B, DEPP1, DGKA, DHRS7, DNAJB2, DNAJC2, DNM1L, DOCK10, DSP, DUSP14, DUSP2, ELL2, EMC3,
EMX2, EPHA2, ETHE1, EYA1, EYA2, FAM117A, FGB, FIS1, FOXD1, FSTL3, FXYD2, GALNT1, GALNT14, GALNT3, GAREM1, GCLC, GCLM, GCNT3, GNA11, GOLT1B, GPR171, GPRC5A, GZMA, GZMB, GZMH,
GZMK, HBD, HDAC9, HMOX1, HSPA1A, HSPB1, IDS, IFT20, IKBKE, IL18, IL2RB, IL2RG, IL32, IL7R, INA, INPP4B, IRF4, ITGB4, ITK, JMJD6, JUNB, KLF9, KRT14, KRT16, KRT17,
KRT6A, KRT7, KRT81, KYNU, LBH, LCK, LCN2, LGALS2, LITAF, LMNA, LMO4, LTB, LYRM4, MAST4, MCOLN1, MEOX1, MGST3, MIA, MMP7, MT1E, MT1G, MT1X, MUC5B, MVP, MXD4,
MXI1, MXRA7, NCDN, NEO1, NKG7, NPIPB3, OPTN, OSBPL10, OSBPL1A, PARL, PCOLCE2, PDZK1IP1, PEG10, PFKP, PFN2, PGGHG, PHLDA2, PI3, PJA1, POLD4, PPP1R15A, PPP3CC, PREPL, PRF1, PTGER4,
PTPRCAP, RABAC1, RASGRP1, RELB, REXO2, RGS2, RHOF, RND1, RNF125, ROBO1, RRAS, RRS1, RUNX3, S100A2, SERPINB2, SERPINB5, SERPINB7, SFN, SGCE, SINHCAF, SIRT7, SIX2, SLC2A1, SLC2A6, SLC38A6,
SLC44A4, SLC4A4, SLC7A1, SMAD1, SMAD3, SMAD7, SMURF1, SNAI2, SOCS6, SPART, SPIB, SPRED2, SPRR1B, SSBP2, SSX1, STAT4, STK26, STK39, STX8, SYT1, TAGLN2, TARP, TCEAL9, TIMM17B, TIMM22,
TLE5, TM4SF1, TNFAIP8, TNFRSF12A, TNFRSF4, TOX3, TRAT1, TRIB2, TRIM29, TUBB2A, UCHL1, UPP1, UTP3, WDR7, WT1, ZAP70, ZCCHC2, ZNF394, ZNF91, ZNHIT1

Set: CPED1
